Organism: Homo sapiens
Source: Enrichr library L1000 Kinase and GPCR Perturbations
Set type: genes differentially expressed after knockdown, knockout, mutation or overexpression of the named gene
Resource: https://clue.io/

Up-regulated or higher (300):
NHLH2, LOC284244, PCDH11Y, AP2A2, MECP2, THPO, CCDC177, NTNG1, NHERF2, LRIT1, IFNW1, PTH, PARP11, PDGFB, DOT1L, ZBTB7A, DRD3, GNAT2, SLC6A20, CEP41, KIT, WNT6, ICAM5, KIF17, NIT1,
HTR2C, NCLN, FLJ11710, OCM2, EMX1, FFAR3, TMLHE, ACVR1B, CYSLTR1, BMP3, HOXD3, ANP32CP, PAX7, KHDRBS2, CPN2, NISCH, GOLGA6A, NPBWR2, CHRNB3, PTK2B, LOC220077, H3-4, ADAMTS6, DNASE1, AANAT,
PML, MGAT3, MAP3K7, PRKD2, SAA3P, CCDC134, OR10H2, EPB41L4A-DT, FLJ13224, PDE6B, GDAP2, HCG9, FRMD4B, KATNBL1, BRSK2, IL25, TREH, OR2B6, C5AR2, JPH3, CARF, RSF1, SIRT5, OR2C1, ZNF667,
MEF2D, WSCD2, TECTA, IGLV6-57, RAB3GAP1, DKFZP434C153, MAU2, POU3F4, OR1E1, FAAP24, MAP3K20, SENP7, GAB1, IL17A, MROH7, KIF25-AS1, CXCR4, MLLT1, SARDH, RARS2, NRIP2, OR3A1, PIK3R3, GTPBP10, IFNA16,
AFF2, USP22, PDE6H, PRRG3, NPY4R, TAF1B, ZNF355P, GLRA1, TSR3, TAS2R3, ZNF695, JAK3, SYK, FGFR2, TAS2R16, GCNT4, GPALPP1, KIF24, CNOT4, THNSL1, ADAM30, ADGRV1, GRIP1, MAN2C1, VENTXP1,
TRO, SLC4A5, IFT38, RBPJL, NR2F6, PPBPP2, RGS12, RORB, PARP3, ZNF778, IVD, HOXB8, PRKACA, CBX2, GRIK3, TMEM8B, ANKRD26, TMEM143, CHEK2, ELOA2, NFKBIE, LRRN2, KIR2DL4, CABP2, HRH3,
DNAH9, LRIG2, CIAO3, TAPT1, CACNG2, OR2H1, ZNF440, RIC8A, ATP6V0A2, ELSPBP1, PCDH11X, SLC22A13, DUX4L8, RRH, EXT1, KNOP1, ADAMTSL4, FANCE, GSC2, MKRN3, NEUROD2, CRB1, SOCS1, SLC8A1, PGR,
VHL, XRCC1, STAP2, GPX5, GFM1, MAP2K7, ZNF268, DUSP21, IL18BP, PPARA, KIAA0509, WIZ, CACNA1C, GARNL3, LOC100131532, SCAI, DKFZP434A062, IGH, CRHR1, TAAR2, HNF4A, PRDM9, CFAP46, GPR63, LPCAT4,
MSR1, PFKFB4, AVPR1A, NEURL1, ANKRD53, RPS6, SLC2A4, LOC100130354, ZNF44, OR11A1, ROBO3, TCF3, COQ8B, PGP, THRA, CNGB1, UNC93A, EXOC6B, HCRTR2, LCMT2, TNPO2, OR7A10, SLC38A7, SOX14, FETUB,
OTOF, DTX3, B3GALT1, CHD4, RHBDL1, ACR, DENND6B, MTM1, SUPT7L, CDIP1, DLGAP1, TRD, CAPN11, NFKB2, ZNF205-AS1, TCF20, E2F2, CRYGA, NRL, AKAP5, GLI2, SIGLEC9, CSNK1G1, NBR2, ANKMY1,
PMCHL1, ADCYAP1, ZNF835, LRP6, RBM41, ZNF154, PCDHGA1, CCZ1, CASP10, COL11A1, ZNF235, LOC100294145, MC2R, GTF2H1, MKRN7P, GRM1, H3C12, DAGLA, CROCCP3, LCOR, POU6F2, MTSS2, DYNC2I1, GJA9, DLEC1,
GRID2, KRTAP2-4, PKD1, KCNB2, MYCNOS, ZNF682, ZCCHC4, UNC5B, DGCR5, PDZD7, ZNF711, RAD52, SHANK1, HYDIN, MAPK4, MSI1, NR2E3, CYP2R1, FGF21, CNNM2, LOC100093698, CACNA1G, DDO, L3MBTL1, ERICH1

Down-regulated or lower (300):
RPS2P45, HGC6.3, COX17, MRPS16, PPIP5K1, DOCK5, ART1, COTL1, IST1, NR6A1, NEU2, NECTIN1, HPSE2, HSD17B3, NUDT7, ZFX, SEC24C, CNTN2, SPCS3, MAN1A2, KCNJ14, PKD2L2, NOCT, ZNF24, KCNK7,
PKDREJ, RPS29, PRKAG1, ERC2-IT1, WNT8B, RIN3, SPACA1, CNTN6, RECQL5, RYR2, RPS12, CNGB3, LRRC75B, KCNC2, PRKAA2, TRIO, MPZL1, MAPKAPK3, RBBP7, SLC68A1, PAFAH1B2, HTR1D, CT55, KANSL3, GCM1,
GRK6, PRKN, EFR3B, HMGN2, PER2, SLC39A9, DGKQ, EBLN2, ZNF335, IP6K1, TLL2, GAN, ACOT9, PRAMEF10, HRH2, BPY2, RASSF8, ERO1A, DHX15, POLR2A, POMT2, CD5L, PADI4, ROR1, FBXO40,
BTD, TLX1, ZBTB32, NAGLU, CCDC82, NENF, ARR3, ITGB3, GPR31, RPL13A, RUNX2, CPLX2, TIMP1, TARBP2, C2CD2L, MPP2, ALK, RPL37, RPL24, EWSR1, ABCD4, NUP214, ADCYAP1R1, PIGO, CGREF1,
CNKSR1, GPR45, FSHR, RPL30, SCN8A, CCNB1, EBP, EXOC3, CST8, NDUFB11, RPL17, H2BC15, DUSP13B, ZNF143, TFG, RPL3L, MYH6, UBC, SDHB, PSG1, PTPN21, BTBD7, SEC14L4, RPS23, OPRM1,
SCN10A, COIL, SLC9A8, TMA7, NUBP1, RNPS1, ACADSB, CEP85, RPSA, CRYGD, GMPPB, RPL7, BFSP1, KRT35, HFE, PADI1, ZNF384, SLC5A7, VSX1, AKAP6, UBE2A, NUP85, RPLP1, RPS15A, SRRT,
RPL12, DDX3X, LGALS1, RPL9, RNF126P1, RPL41, RPS18, MAP7D3, CGGBP1, GABRG3, DMTF1, HTR6, NUP188, GAPDH, ADGRB3, HTR1A, ALG3, ZP2, ASB7, LOC100506571, RPS20, BTN2A3P, RPS24, RPS27, RPS3A,
OPN1SW, CASZ1, SF3B3, OR52A1, RPL27, GPR135, GPR50, PSG11, DPY19L1, LY6G5C, PHF2, SPAM1, LINC01711, RPL32, PFN1, HAP1, CAMK2A, COMMD4, DNAJB12, SEC24D, LRCH4, MUL1, ZNF16, HNRNPA1, CZIB,
ZNF280B, HMG20B, ELOA, FAM149B1, SHH, RDH8, IRGC, ADAM20, ZCWPW1, SENP5, CLCN1, RAB3IL1, LPAL2, GDF11, ARNT, MRPS7, SGCD, PCBD1, PPP6R3, NOL12, PPIE, MYF6, VPS53, HMGXB3, ZDHHC18,
TP53TG5, PCDH1, RBMS2, POPDC2, PHF8, ACTL7B, AURKA, EXOG, UBR4, ELL2, FLJ20712, CCDC57, NCOA3, CYP2A7P1, EEF1A1, ALLC, RPL19, UBAP1, GNL3LP1, HNRNPD, HDAC1, FOXE3, KLHL23, FBXO42, ITGAE,
USP48, MTMR10, TOP3A, INSL6, APEX2, INO80D, CLTC, CACNA1B, ZNF142, PPP2R3C, ST8SIA3, PUF60, ZFR2, RPS13, CDK11A, MIF, GFRA2, EVI5, MYH15, UBOX5, EXD2, TRGV5, HTR5A, FBXW10B, STAB2,
FOXJ3, WDR1, HNRNPK, MYL10, ACKR5, TCP10L3, RPS4X, FARP2, AFF4, AGFG2, ETV3, KCNQ3, TBX4, B4GALNT1, CNR2, GHR, DAG1, SMIM2, MKRN2, SGPL1, CLCF1, RPL23A, EMC1, SSX7, DYNC1H1

Gene set: MAPKAPK3 knockdown 96h A375
